Organism: Mus musculus
Source: Enrichr library Ligand Perturbations from GEO
Set type: genes differentially expressed after treatment with a ligand
Resource: http://www.ncbi.nlm.nih.gov/geo/

Up-regulated or higher (328):
Tpm4, Bzw2, Padi1, Col6a3, Eif1, Septin2, Isoc1, Plet1, Atp1a1, Arf1, Tm9sf1, Vcp, Bysl, Pdia3, Flnb, Psmd12, Atp6v0c, Lcn2, Socs1, Hba-a1, Gsk3a, Fpgs, Surf4, Nab2, Ckb,
U2af2, Snrpd2, Ca2, Atp5c1-ps, Ssrp1, Pdia6, Anxa3, Aimp2, Sprr2j-ps, Ndufb5, Rps19, Pja1, Sumo3, Alad, Manf, Hbb-b2, Csrp1, Cct8, Tagln, F3, Krt7, Eif3b, Srm, Sqle, Creld2,
Rars1, Hdlbp, Cstb, Hspa4, Emg1, Gadd45a, Eng, Hnrnpd, Myh14, Gm11847, Ramp3, Slc39a7, Arf4, Prmt1, C3, Hsp90ab1, Sgk1, Pno1, Ostc, Nucleolin, Uqcrq, Mrfap1, Hnrnph1, Hif1a, Eln,
Snai2, Cltc, Rabggtb, Igf1, Snd1, G6pd2, Psma6, Pdia4, Ly6a, Npm1, Tmed2, Iars1, Rrs1, Ptpn1, Psmd4, Spsb1, Septin9, Ppp1r14b, Socs2, Wdr77, Perp, U2af1, Cct3, Ptp4a1, Psmb3,
Mug3-ps, Sec13, Txnl4a, Cyc1, Atf4, Bmi1, Cystm1, Nop58, Mdh2, Litaf, Aldoa, Sprr2i, Ier3, Gm11353, Dynll1, Smoc1, Rrbp1, Ppia, Arfgap2, Lrrc59, Mt2, Jund, Gng12, Ankrd46, Tmed7,
Nomo1, Smdt1, Gadd45g, Ranbp1, Ackr3, Gng5, Snx3, Rps15a, Myl12a, Selenot, Ezr, Srp9, Pgk1, Gapdh, Psmd6, Mbnl1, Tram1, Brk1, Myh9, Agpat5, Hspa5, Ywhag, Plk2, Xbp1, Acta1,
Sec11a, Anxa2, Sprr1b, Timm17a, Pabpc1, Clptm1l, Psmd1, Gm7334, Gpx3, Cox6a1, Rnf10, Cops6, Sec61a1, Psma2, Laptm4a, Dio2, Txndc5, Lamc2, Ctps1, Ndufa11, Arpc3, Macf1, Isyna1, Rpn2, Cox5b,
Col4a2, Cnn1, Cebpb, Lgals1, Cct7, Dscaml1, Actg2, Slc25a4, Morf4l2, Arhgdia, Col4a1, Ube2r2, Fbln2, Tuba1c, Gspt1, Elavl1, Slc25a39, Rasd1, Psmb6, Glipr2, Srsf2, Ddb1, Msn, Emp1, Eif3d,
Nhp2, Nars1, Pcp4l1, Ssr3, Psmc2, Htra1, Rbm17, Uba5, Sft2d1, Timm23, Top1, Psma3, Gorasp2, Hspd1, Errfi1, Psmd7, Adh1, Adrm1, Banf1, Fkbp11, Erh, Eif1a, Mtch2, Ppid, Sprr2f,
Hsd17b11, Chd4, Snu13, Elf3, Rpl18, Stat5a, Ier2, Slc35b1, Ogn, Rbm3, Hspa8, G6pdx, Bcat1, Cnih1, Eif3j1, Gar1, Eif2s3x, Jagn1, Tacstd2, Klf4, Pabpc4, Midn, Glrx3, 5730408K05Rik, Itgb1,
Jtb, Dcaf12, Dstn, Pum3, Hsp90b1, Ssr2, Hspa9, Alpl, Ubb, Gja1, Hbb-b1, Calu, Hspe1, Arpc2, Actr3, Rps6, Padi2, Actn4, Actg1, Srsf6, Sox18, Serp1, Vapa, Actn1, Hsph1,
Uba1, Gas6, Eif2s1, Cebpd, Bzw1, Col6a1, Tubb6, Hsp90aa1, Ran, Twist2, Sdc4, Sec61g, Polr2l, Yipf5, Slc3a2, Gps1, Nop2, Cct4, Ggta1, Mfge8, Ctsb, Tmod3, Sprr2g, Ugdh, Mcfd2,
Mrps34, Fkbp4, Spcs2, Ldha, Fkbp1a, Mrpl52, Slc39a1, Eno1b, Fos, Serpinh1, Klk1b9, Pcbp1, Ppa1, Fkbp2, Tiparp, Ctla2a, Rac1, Utp4, Tmed10, Sec61b, Dnajb11, Fam98a, Stk40, Tsr1, Pnp,
Arpc1b, Myadm, Mogs

Down-regulated or lower (272):
Ifitm3, Plac8, Tcf12, H1f2, Fscn1, Numa1, Nop53, Rplp1, Rpl19, Rpl36, Mmp14, Psd, Scarb1, Akr1a1, Wls, Dap, Serping1, Tkt, Pnrc2, Sesn1, Enpp2, Rpa1, Rpl27a-ps4, Sprr2e, Sh3bgrl,
Tgfbi, Ctsf, Mdk, Eef1a1, Zbtb20, Nfix, Polr2m, Ly6e, Rnase4, Tuba1b, Rpl37a, Nfic, Postn, Igfbp4, Dock9, Cst3, Csnk1g2, Palm, Mela, Cog6, Psap, Rps16-ps2, Tgif1, Rps23, Rps24,
Nrep, Rarres2, Pgrmc1, Cpe, Sgce, Sptbn1, Clec11a, Rnasek, Bgn, Wdr6, Anxa6, Aqp1, Adgrl1, S100a10, Nutf2, Islr, Mylk, Hadh, Ptch1, Lbp, Tmem123, Pkdcc, Sox4, Mrc2, Rps7,
Ccnb2, Gnb2, Lum, Rnaset2a, Rpl41, Npnt, Marveld1, Marcksl1, Tmsb10, Phpt1, Fmo1, Reck, Trio, Actb, Rere, Txnip, Cox7a2l, Rnf167, Id2, Rpl5, H19, Gabarapl1, Retreg2, Rpl13, Rps17,
Maged2, Dennd2b, Rpsa-ps10, Erdr1x, Rabac1, Tsc22d1, C78339, Arf5, Gpc3, Ptov1, Tcn2, Add1, Rps27a, Pcdhga10, Ccl21a, H1f0, Igfbp3, Rpl28, Id4, Dek, Stmn1, Gm15772, Rpl21, Rps3, Cebpa,
Rps28, Clic4, Col5a2, Pltp, Tle5, Sun2, Inppl1, Pcp4, Bpifb1, Col15a1, Gnas, Col1a2, Itm2b, Col1a1, Acta2, App, Ptms, Mxd4, Brox, Rpl7a, Idh2, Tmsb4x, H2ac6, Aldh2, Cdc20,
Capn1, Cd24a, Dcn, Fzd2, Arhgef25, Ubc, Ptma, Marcks, Ctnnb1, Calm3, Hsd17b10, Ergic3, Apcdd1, Bri3, Acaa2, Arl2bp, Serinc3, Kctd12, Selenoh, Smtn, Rad21, Map1lc3b, Spock2, Cyb5r3, Nt5dc2,
Mgp, H3f3b, Nisch, Cfl1, Crip1, Pls3, LOC67527, Tcf19, Anapc5, Cd99, Tmem176b, Sparc, Dbp, Slc6a9, Nr1d2, Hspg2, Rps18-ps6, Agrn, Col3a1, Pcolce, Rplp0, Rps3a1, Eif4a2, Ybx1, Plp2,
BC094435, Gas1, Rpl10, Cnn3, Hdc, Sox17, Rmnd5a, Cacnb3, Hoxa11, Fxyd1, Rpl27a, Myh11, Rpl10a, Dmpk, Ndp, Thy1, Gtf2i, Crtap, Sfrp2, Calm2, Rpl7, Vkorc1, Ethe1, Ltbp4, Ctdsp2,
Gm10845, Smc4, Rpl37, Sparcl1, Laptm4b, Nedd4, Penk, Msx1, Ddah2, Rpl3, Rpl22l1, Maf1, Dpt, Grcc10, Znrd2, Mbtps1, Wfdc2, Mfap2, Lsp1, Rsph3b, Rpl23a, Hdac5, Naxe, Tpt1, Tnxb,
Rack1, Calb1, Igsf8, H2az2, Ramp1, Rps5, Gstm1, Ypel3, Eef2, Ech1, Rps2, Nsa2, Kdelr1, Eid1, Scx, Pdcd4, Apoe, Thbs3, Hmgb3, Tmem119, Rin2, Ssbp2

Set: 17beta-estradiol_mouse_uterus_GDS1058_ligand:34
Study: GDS1058
